Gene list: BRD-K76969307_CG-930_PC3_24_h_10_um
Species: Homo sapiens
Database: Harmonizome dataset LINCS L1000 CMAP Signatures of Differentially Expressed Genes for Small Molecules
Set type: small molecule perturbation
Association: gene-small molecule associations by differential expression of gene following small molecule perturbation
Measurement: gene expression by L1000 assay

Increased expression (34):
ARNT2, CEACAM5, CEACAM7, EMP1, FXYD3, GABRP, GCNT3, GPNMB, HEPH, HSD11B2, KIF5C, LGALS4, LXN, MAGI2, MUC5B, MYO5C, NELL2, NR2F2, ORC1, OSBPL10, PAN2, PDE4D, PLA2G4A, QPCT, RARRES1,
ROBO1, RPL37A, RPL38, SFRP1, ST6GAL1, TNS3, TRAF3, XIST, XPO7

Decreased expression (30):
1060P11.3 A2M ACTA2 AGT AKR1C1 ALDH3A2 AQP3 ARG1 CALML3 FLG FOLR1 GALNT6 GLUL GPX3 H2BC8 IGF1R IGFBP3 IGFBP5 KIF14 KIT MXRA7 OXTR RBP1 RHOB S100A7
SERPINB2 SPRR1A TAGLN TPSB2 ZIC1
